# CPC006 A549 6H-rapamycin-11.1

Organism: Homo sapiens
Source: Enrichr library LINCS L1000 Chem Pert
Set type: genes differentially expressed after treatment with a drug or compound
Resource: https://clue.io/

Up-regulated or higher (64):
ACTN2 ADAM11 ADD3 AK2 ANK1 AP3B1 ASCL3 ATAD2 BIRC2 C11orf71 C5 CAND1 CAPN10 CCDC59 CD3E CDC42BPA CLASP2 CLDND1 CLEC10A CLEC16A CLEC4A CNPPD1 CRBN CRH CTNNAL1
CYTH2 DOCK6 DPT DST DTX2 ELP4 ESM1 ETV2 FAM182B FRS2 FTSJ1 GPER1 GTF2H3 GTF3C1 H1-10 H2BC8 HDLBP HEXB HIGD1B HK1 MCOLN1 MLEC MLN NOP14-AS1 NOX4
NPY PAGR1 PKP3 PPFIBP2 PPIA PRCP PTK2B RSU1 VCL WSB1 XK ZNF669 ZWINT ZXDB

Down-regulated or lower (28):
- OSGIN1 (oxidative stress induced growth inhibitor 1)
- CYLC1 (cylicin 1)
- LRP10 (LDL receptor related protein 10)
- XBP1 (X-box binding protein 1)
- ADAMTS7 (ADAM metallopeptidase with thrombospondin type 1 motif 7)
- BEX4 (brain expressed X-linked 4)
- TNIP1 (TNFAIP3 interacting protein 1)
- AK2 (adenylate kinase 2)
- CACNB1 (calcium voltage-gated channel auxiliary subunit beta 1)
- BAHCC1 (BAH domain and coiled-coil containing 1)
- PTPRO (protein tyrosine phosphatase receptor type O)
- B9D1 (B9 domain containing 1)
- CCND3 (cyclin D3)
- LHFPL6 (LHFPL tetraspan subfamily member 6)
- DUSP1 (dual specificity phosphatase 1)
- SESN1 (sestrin 1)
- AGRN (agrin)
- IL16 (interleukin 16)
- TMCC1 (transmembrane and coiled-coil domain family 1)
- URI1 (URI1 prefoldin like chaperone)
- NR0B2 (nuclear receptor subfamily 0 group B member 2)
- AQP1 (aquaporin 1 (Colton blood group))
- NR0B1 (nuclear receptor subfamily 0 group B member 1)
- NUDT21 (nudix hydrolase 21)
- F7 (coagulation factor VII)
- SLC2A6 (solute carrier family 2 member 6)
- DTNB (dystrobrevin beta)
- MIF (macrophage migration inhibitory factor)
